CPC005 A375 24H-tetrindole mesylate-10.0
Homo sapiens, Enrichr library LINCS L1000 Chem Pert

Set type: genes differentially expressed after treatment with a drug or compound
Resource: https://clue.io/

Up-regulated or higher (173):
NRG1, CXCL11, KDM3A, KRT31, POU3F2, CACNA1H, NR0B1, ULK2, CHAC1, NOTCH2, KBTBD11, MYCBP2, LMF2, KLK2, CLU, DBI, PPP3R1, ITPR1, PRKX, NOX4, ZNF451, TRAP1, RELB, HNF4A, NFKBIB,
TAX1BP1, DST, DSG2, IFT122, PPFIBP1, ADCY9, ITGB1BP1, CYP1A2, TFAP2A, MAPK1IP1L, NR4A1, NUDT7, MOG, TCTA, KDM4A, KCNMA1, CXCL2, CEP76, NSUN5, FOXM1, CDK18, DYNC1LI2, CALU, TJAP1, TAPBPL,
ACD, CYP2E1, ING1, TMEM106C, MIA2, HTR5A, PPFIBP2, PLA2G2E, NAXD, HUS1, IER3, HLF, ARHGEF3, CACNA1G, OGFRL1, LAP3, DHRS3, IFNA14, NR4A3, KIF22, CRH, NR0B2, IL6ST, GCLC, ARMH3,
PPP2R5C, CPD, IGF1R, ITGBL1, LIMCH1, HACL2, NRXN2, IGHM, ARID4B, ITGA4, KLHL27, RPAIN, TG, RBKS, PLCE1, NEMP1, NOTCH1, PSMB5, LOC339290, NOP14-AS1, IGHMBP2, PLPBP, TBC1D1, NPTN, KCND3,
PROM1, PEX1, ENSA, RAB5A, CAST, INF2, ZNF329, FLT1, RTN3, CEP68, PARD3, FLNA, IPPK, SPICE1, PGGT1B, INPP5B, PHKA1, NQO2, DKK3, MPZL1, ATP1B1, MLN, DLGAP4, GALR2, UGCG,
PPP2R5B, LMO4, CTAG2, JAG2, BAZ2A, CNPPD1, UCP3, TOMM34, CXCR5, CLDND1, DICER1, INTS9, JAKMIP2, FSD1, IDUA, KAT8, GFUS, NRXN3, SIGLEC8, PRR14, COPS8, ALDH1L1, GOLT1B, TXNRD1, ITGB5,
PTMA, TDRD3, IL22RA1, CBFA2T2, DCAF11, ANK1, ENDOU, KDELR2, ATP5PF, ZNF148, NRIP3, PATJ, YME1L1, EXOSC4, PCBD1, HUNK, SYNRG, TIMP3, PPIA, KDM6A, PCNA, PPP1R14B, ABI2

Down-regulated or lower (111):
REX1BD EGFR RASGRF1 FGFR2 KIF14 ATG9A ADRA1A TOP2A HADHB YJU2 RPN1 ZNF91 ZNF862 ABHD2 CYP1A1 ZNF821 ARPP19 ADCY2 CREB3L1 HCG4 CDH18 STAT5B DPYD BTC ARHGAP25
KHDC4 FKBP15 TENT5A ABCD1 BABAM2 NTRK2 DEPDC5 PTK2B CACNA2D1 PRB1 DNAAF2 ATP4A HROB HMGCS1 CFHR2 IL1B ICAM1 CROCC CETP ZDHHC6 CDKL5 CEBPE FERMT2 CIB2 ARRB2
CAT DSCR4 BFAR CDKN2AIP BAHD1 ABHD5 PVRIG EIF5A2 LINC00574 SLC25A16 DTX3 ACTR5 CDK5RAP3 NOSIP AP1M2 CDC123 GRID2 AOAH ESS2 ASMT CLPP DAXX BCR DLEC1 AHNAK
CDC14A COL8A1 SIRT5 RALGDS OXCT1 ADGRB3 CFLAR HLA-DRB6 ABCC6 TGFBR2 GP2 TFDP1 FLOT1 NIBAN1 HHEX ADGRB1 BLNK BFSP2 CD86 GRAMD1C CDC6 ARHGEF2 COL4A6 TIMM17B FAM215A
PSMC6 TOR1A ZNF83 AIMP2 KIFBP ATXN7L1 EVA1B AMH AP3S2 ESRRA DHRS2
